Gene set: BRD-K22865069
Species: Homo sapiens
Database: Harmonizome dataset LINCS L1000 CMAP Chemical Perturbation Consensus Signatures
Set type: small molecule perturbation
Association: gene-small molecule associations by differential expression of gene following small molecule perturbation
Measurement: gene expression by L1000 assay

Increased expression (54):
MTRF1, THAP1, IMPA1, DRC8, SERPINI1, CRBN, CHP1, FCGR1A, CDKL1, MRPS18C, ZNF639, C10orf88, TAF13, KANSL1L, XIAP, ATP11A, PHF1, LZTFL1, SMPDL3A, ARHGAP44, UGT2A3, OTULINL, LRRC19, PAPOLA, TOB1,
PPP1R2, TPMT, PGCKA1, AKR7A2, BTBD7, ZCCHC10, PPP4R3B, ZG16, OSTM1, MTERF1, CENPQ, PARP8, NAP1L3, RB1CC1, NACA2, FAM13B, ADH1C, TRPA1, TMEM59, MRPL44, COQ10B, PPT1, CEACAM7, PRKACB, CEP70,
ZSCAN9, TMEM38B, NR1H4, EIF1

Decreased expression (38):
- SRC (SRC proto-oncogene, non-receptor tyrosine kinase)
- LRP1 (LDL receptor related protein 1)
- TIMP1 (TIMP metallopeptidase inhibitor 1)
- C1orf116 (chromosome 1 open reading frame 116)
- MEN1 (menin 1)
- FHL3 (four and a half LIM domains 3)
- LAMA4 (laminin subunit alpha 4)
- HEG1 (heart development protein with EGF like domains 1)
- ZNF282 (zinc finger protein 282)
- KHNYN (KH and NYN domain containing)
- AZGP1 (alpha-2-glycoprotein 1, zinc-binding)
- SEMA4G (semaphorin 4G)
- FGD1 (FYVE, RhoGEF and PH domain containing 1)
- METTL13 (methyltransferase 13, eEF1A N-terminus and K55)
- RAB3B (RAB3B, member RAS oncogene family)
- SYNPO (synaptopodin)
- ARHGEF15 (Rho guanine nucleotide exchange factor 15)
- RNF216 (ring finger protein 216)
- DPH2 (diphthamide biosynthesis 2)
- ZNF710 (zinc finger protein 710)
- TCOF1 (treacle ribosome biogenesis factor 1)
- FMO2 (flavin containing dimethylaniline monoxygenase 2)
- NYNRIN (NYN domain and retroviral integrase containing)
- DTX2 (deltex E3 ubiquitin ligase 2)
- DOCK6 (dedicator of cytokinesis 6)
- NOTCH4 (notch receptor 4)
- RAB25 (RAB25, member RAS oncogene family)
- LTBP2 (latent transforming growth factor beta binding protein 2)
- AP2B1 (adaptor related protein complex 2 subunit beta 1)
- NRG2 (neuregulin 2)
- MRC2 (mannose receptor C-type 2)
- DDX21 (DExD-box helicase 21)
- POLA2 (DNA polymerase alpha 2, accessory subunit)
- PMEPA1 (prostate transmembrane protein, androgen induced 1)
- RBMS2 (RNA binding motif single stranded interacting protein 2)
- SEC14L1 (SEC14 like lipid binding 1)
- ERICH1 (glutamate rich 1)
- TAF1C (TATA-box binding protein associated factor, RNA polymerase I subunit C)
